BRD-K33104513
Homo sapiens, Harmonizome dataset LINCS L1000 CMAP Chemical Perturbation Consensus Signatures

Set type: small molecule perturbation
Association: gene-small molecule associations by differential expression of gene following small molecule perturbation
Measurement: gene expression by L1000 assay

Increased expression (241):
FEZ1, CRYBB3, RHOBTB3, FBXW2, IFI44L, OAS2, NUP210, SIGLEC8, SIRT5, ABHD2, ENDOD1, NTM, SNX19, ACSM1, PDZD7, FBXW10B, IFI27, TMEM131L, APLP2, KCNIP1, HSD3B1, SH2B2, XAF1, URI1, RIMS2,
TEK, HIGD1B, IFT22, DENND2A, FGF22, CEACAM5, OAS3, PSG4, PIP4K2A, MEGF8, IFIT1, LY86, HPD, TMEM74B, IFI44, RGS9, CYP2U1, CHD1, NR5A1, MCAM, DMD, SHC3, CDK6, TNFRSF10B, DPP4,
B3GALNT1, PNPO, MOXD1, MYO1B, SYBU, RDH14, LGALS3, CADM4, HMHB1, ALDH3B2, CREB3L1, FZD4, DDX60, CHD2, UCN, IFI6, AGPAT5, MID2, CTBP1, VPS53, FXN, HDAC6, ENTPD5, CC2D2B, F2R,
OSBPL3, ZNF706, DYNLL1, ACVRL1, TRIO, CALHM2, INO80D, HES2, ESRRA, LAMP3, LACTB2, UROS, FOXN3, BRINP2, PXN, ACSS3, RNF216, SPTBN1, NACC2, EBNA1BP2, ERICH1, TMSB4Y, MPZL1, SULT1C2, DNAJC10,
CYP27A1, NCKAP1, RCBTB1, ATR, GPR157, ABCB4, OGG1, CSK, ADAM19, FAM168A, MED13, EFR3A, SCN10A, HMBOX1, RNF128, MBD1, HNRNPAB, ITPRID2, TM9SF4, IL20RA, SOS2, KLHL28, TRPV1, RAB14, PIK3C2A,
SPRY4, EMCN, CTSE, TNIK, KCTD12, FKTN, CCDC102B, NECTIN1, ACBD4, ISG15, XPOT, MX1, ZNF665, SLAMF1, GRIK4, TRHR, IFNGR1, DDX54, ONECUT2, ZMAT3, RAP2B, GALNT6, GMDS, PAQR3, GRIA4,
COL4A1, ATG16L1, CHRNA9, SKP1, RBKS, ANXA2P2, SAMD4A, HS3ST3A1, PARD3, FRMD4A, ANOS1, NXPE3, SORBS1, FAM110B, PTGER1, ETV3, GOLGA2P5, RBPMS, NUP62, TAF10, CNOT7, AREL1, CAPN5, CHRM5, IQSEC1,
RPS27L, ITPK1, LINC01278, TMEM120B, FLAD1, PFKFB4, ABCB1, TYRP1, LCE2B, HABP4, AQP4, MBNL2, SLC2A9, RGN, NRCAM, WSCD1, COL4A3, STARD7, PLA2G4C, TSC1, DCAF4, LGALS1, SPPL2B, HLCS, HERC6,
ABCB9, MGAT4B, VPS13C, BRD3, PDGFA, SPIN1, AKT2, SHARPIN, ZIC4, TMPRSS5, MORC4, ASTN1, SNX24, TCHH, PNPLA4, IGFBP7, STS, TOMM20, TCP10L, HAPLN1, KIF3A, ERN2, LOXL1, ITGA1, SPN,
HTR1A, ITGA7, FAM13B, CEP112, RPS6KA4, PTCD2, SOCS7, PACS2, SAR1A, SPEN, CLEC1A, ATP2C2, EPB41L2, TRIM9, FUBP3, HMGCS2

Decreased expression (249):
MAGEL2, MAD2L1BP, PRSS16, H2AC6, STMN1, BANP, PER2, PPWD1, MED8, ASCC1, ERLIN1, PGGT1B, XIAP, PPP4R3B, RFPL1S, RIT1, ST13, E2F6, DNAJC8, SEMA4A, NT5C2, DLK2, CTDSP2, MFSD1, CRELD1,
BUB1B, NAB2, PARP16, GPN2, PRAME, ANGPTL4, RESF1, PLOD2, COL4A5, NSUN3, RBX1, PFDN5, CXCL3, GRB14, CASP9, OARD1, TTC4, FNTA, BNIP3, SLC11A2, CDC5L, MED20, CMTR1, TRIP4, H1-2,
TMPRSS4, NMT1, UBE2E3, OS9, AQP2, ZFP36L2, OBI1, ID4, DERL2, ING2, FPR2, CD300C, ZKSCAN4, UFSP2, WDR33, GPATCH3, SART3, CDK11A, PEX19, RPL23A, TMEM59, RFPL3, RANBP3, POLDIP3, CHERP,
RFWD3, TJAP1, KCNK5, TRAPPC2L, MYEF2, RBM48, DLK1, DBT, NR0B1, ATXN10, ROPN1B, GBP2, ATAD2B, FBXL5, MFAP1, SOX30, BAZ1B, CASP4, H2BC21, RNF7, PANK4, KDM5B, TCF25, PPIE, CYRIA,
RBM28, MYL6, USP15, MAML3, NFKBIE, ZNF212, SERPING1, CFAP43, LGALS8, ZNF35, PFKFB3, PPP1R8, SMCO4, ZNF184, CRISP3, H2BC11, RAB13, UFC1, KLHL36, PAX9, STYXL1, KLHDC10, ICMT, MTO1, PTGS2,
TREM1, SFI1, TMCO1, PPP1R1A, ST7, AP3M2, H2BC12, TMEM248, NR4A3, SRF, PPIA, SFMBT1, COLEC10, MKS1, INPP1, ASH2L, RS1, YIPF3, CD2, AGPAT4, MAP6D1, CCDC134, PRTN3, PLAUR, DRG1,
UBE2L6, ZNF280A, THAP3, MOK, P2RY10, H2AC8, C3AR1, MPHOSPH10, TMEM127, NMB, CA3, RCC1L, KLRC3, CCL7, SLC35A1, PGD, SUN2, ATP5F1A, POU4F1, ASB7, VEGFA, TERF2IP, CYLC1, RPS26, DDX23,
MS4A3, EML3, ARNT, MPO, PHOX2A, CAND1, MKLN1, LRIF1, DGS2, BCL11B, HDDC2, TGDS, PIK3C3, EIF3L, ZNF451, UPF1, SRP14, NAV3, PPT1, PPP1R17, MAN1A2, PBX2P1, MRPL20, IL17A, SEC62,
MXI1, EGR3, ARL4A, S100A12, TCF12, CD8B, YY1AP1, OR7A5, DCTD, ACSM3, NADK, PRG2, CEACAM8, ZNF804A, POLR1C, LUC7L, ATXN7L3B, UBE2I, TMPRSS11D, BET1, GPR37, DUSP2, EHD1, HSPB1, LSM7,
CLEC5A, NDUFS4, AQP9, LCOR, LANCL2, ATP1B1, SPAG7, ZNF282, FAM204A, PIM1, LARP7, ZFYVE16, PAQR5, IGFBP3, RAD21L1, IL4R, GABRA5, NELFE, PDS5B, NDUFA6, TMEM156, SYF2, ARSB, QSOX1
